# RPS6KB1 knockdown 96h HT29

Organism: Homo sapiens
Source: Enrichr library L1000 Kinase and GPCR Perturbations
Set type: genes differentially expressed after knockdown, knockout, mutation or overexpression of the named gene
Resource: https://clue.io/

Up-regulated or higher (300):
AAK1, AARS1, ABCB9, ABCG4, ACADVL, ACBD4, ACSL6, ADAM30, ADAMTSL4, AKIRIN2-AS1, ALOXE3, ANAPC13, ANKRD34C, ANKS1B, APOE, ARL4D, ASCL2, ASCL3, ATP10A, ATP6AP2, B4GALNT1, BAZ2B, BEAN1, BMP15, BRD7P3,
BTN3A1, BTNL2, CAB39L, CABP5, CACFD1, CACNA1I, CADM4, CASK, CASS4, CATR1, CBX7, CDK20, CDKL5, CEACAM3, CFAP410, CFAP74, CHRD, CHRNE, CLTC, CNNM2, COPB2, COQ8A, COX10, CRX, CRYBB2P1,
CRYGB, CST8, CT62, CTDP1, CYLC1, CYTH4, DCLK2, DDO, DIAPH2-AS1, DKFZP434A062, DKFZP434C153, DMC1, DPY19L1P1, DRICH1, DYRK3, EDA, ELAC1, ELK1, EPHA5, EVX1, EXOSC7, F2RL2, FABP2, FAM106A, FASLG,
FBXO7, FEZ2, FKBPL, FLJ11292, FLJ20712, FOXL1, FOXN3-AS2, FRAS1, FSTL4, GARNL3, GAS8-AS1, GCKR, GEMIN7, GIPR, GLI1, GLP2R, GLRA1, GML, GPATCH4, GPR12, GPR162, GPR45, GPR50, GPX5, GRIP2,
GTPBP8, GUCA1B, GUCY2F, H1-5, H2BC13, HAO1, HCG4B, HDAC2, HEBP1, HHAT, HLA-E, HLA-F, HOXA10, HOXA2, HRH4, HTT, IFNA10, IFNA7, IFNW1, IFT27, IGSF9B, IKZF4, IL17A, IL2, IL21,
IL22, INPP1, INTS3, KCNAB1, KCNAB3, KCNMB2, KIAA0509, KIAA1614, KIF5C, KIFC3, KIR2DS4, KLF17P1, KLHL25, KLHL35, KLKB1, KRT19P2, KRT37, KRT38, KXD1, LARGE1, LIM2, LIMS3, LINC00652, LINC01565, LINC01587,
LINC01711, LIPA, LOC729164, MAGEB4, MAP2K5, MAS1, MATK, MBD2, MCF2, MIER2, MLXIPL, MORC3, MPIG6B, MRM1, MS4A2, MTHFD2, MTOR, MTUS2, N4BP2L2-IT2, NDST4, NDUFAF5, NECTIN1, NEURL1, NF1, NLGN3,
NMBR, NOX5, NPFFR1, NPHP1, NPY4R, NR1H2, NRDE2, NSUN7, ONECUT2, OR12D2, OR1D2, OR3A2, OR7A17, OXCT1, PAFAH1B3, PDZD7, PEF1, PFDN1, PHF20L1, PHF24, PHLDB1, PLA2G2E, PNLIPRP1, POU6F1, PPBPP2,
PPIA, PPP2R5B, PRCP, PRKY, PRR14L, PSG11, PSME3IP1, QPCTL, RAB11FIP2, RARA, RAVER2, RBMY2FP, RGS6, RIT2, RNASEL, RPIA, RXFP3, RYR2, SAA3P, SCAND2P, SCN7A, SDC1, SEMA4F, SEMA7A, SESN1,
SGCD, SHOX, SIGLEC6, SIK2, SIL1, SIRPB1, SKIC2, SKIC8, SLC19A4P, SLC2A11, SLC2A4, SLC38A3, SLC49A3, SLC5A4, SOX4, SP4, SPACA1, SPATA6L, SPG21, SPIN2A, SPTA1, SRCAP, STAMBPL1, STIMATE, STK38,
SV2C, SYNGR3, TACR1, TARBP2, TAS2R13, TBX4, TCF20, THPO, THRA, TIAM2, TK2, TMC7, TMEM109, TMEM121, TMEM212, TMEM8B, TMLHE, TMPRSS5, TNFRSF21, TNKS, TNPO2, TRAM2, TRAPPC3, TRAV8-3, TRIM10,
TRMT44, TRPC3, TRPV5, TTC9, UBE3A, ULK4, UMPS, USP12, USP29, VENTXP1, VEZF1, VN1R1, VPS50, WHR1, WNT11, WNT6, WSCD2, YIF1B, YIPF1, ZBTB33, ZIC4, ZNF177, ZNF24, ZNF362, ZNF518A

Down-regulated or lower (300):
ABCB6, ABCC9, ABCD1, ACD, ACTL7B, ACTR5, ADRA1A, ADRA1D, ADRB1, AFDN, ANGPT4, ANKEF1, ANKZF1, AP4S1, APC, ARSB, ASMT, ATXN7L1, AVPR2, B3GALT1, BCL10, BICDL1, BPY2, BRCA1, BRCA2,
BRCC3, C22orf31, C22orf46P, CACNA2D1, CARS2, CBARP, CCAR2, CCNH, CDC25B, CDH20, CDKN2AIP, CENPI, CGGBP1, CHAF1B, CHEK1, CHRNA4, CHRNB4, CLCN7, CLDN11, CLDN9, CLEC4M, CNGB1, CNKSR1, CNOT4, CNTFR,
COL6A1, CPLANE2, CPSF7, CRACDL, CROCCP3, CRYGC, CSNK1G1, CYP2F1, DALRD3, DENND2D, DERA, DGKE, DHX38, DLD, DLGAP2, DOCK5, DRD5, DUS2, E4F1, EDA2R, EDN1, EFCAB14, EGR4, EIF3F, EIF5,
ELAC2, ELK4, EML3, ENTPD2, EPN2, ESPN, ESRRB, ETV3, EVA1B, EWSR1, FAM182B, FAM76A, FCN2, FGF16, FGF8, FH, FOXE3, G3BP1, GATA2, GDAP1, GFER, GLE1, GMNN, GNGT1, GPR75,
GRIK4, GTF2H1, H4C2, H4C7, HCN2, HES2, HOXA6, HOXD12, HROB, HS3ST3B1, HS6ST1, HSD17B10, HTR5A, HUS1, IFNA6, IFT54, IL12RB1, INSL6, INTS1, INTS11, IQSEC3, IRX4, ISG20L2, ITGAE, JMJD6,
JPT2, KCNB2, KIF18A, KIF2C, KLHL1, KPNA5, KRT84, LBX1, LMTK2, LOC100130331, LRRC14, MACO1, MAGEB1, MAPK11, MAPK4, MATN1, MECP2, MIR600HG, MNAT1, MRNIP, MSH6, MTFR1, MTHFR, MUSK, MYH13,
NAA10, NABP1, NADK, NAGLU, NCAPG, NCAPH2, NEUROG2, NGDN, NPAS1, NPY2R, NR2F6, NRAS, NSDHL, NUP54, NYX, OPRM1, OR10C1, OSBPL10, OSBPL7, OSM, OXA1L, OXT, PBOV1, PCK2, PDCL,
PDS5A, PEX16, PHAF1, PHOX2A, PIDD1, PKD1, PKMYT1, PLAAT2, PNP, POLH, POLR2I, POP4, POU3F4, POU6F2, PPP1R2C, PPP2R3C, PPP2R5D, PRAMEF11, PRDM9, PREX2, PRIM2, PRKACG, PRKCE, PSMC3IP, PTPN1,
QSER1, RAB40C, RAD51, RAD54L, RAE1, RASSF8, RBBP9, RBM12B-AS1, RCOR3, RECQL4, RFX1, RHO, RORB, RPA1, RPL13, RPL21, RPL23A, RPL24, RPL28, RPL32, RPL7, RPLP1, RPS12, RPS13, RPS15,
RPS15A, RPS2, RPS24, RPS27, RPS27A, RPS29, RPS3A, RPS4X, RPS6KB1, RSPH14, RUBCN, S100A6, SAFB, SAMD4B, SCIN, SEMA3D, SH3GL1, SHMT1, SLC18A3, SLC26A1, SLC39A9, SLC52A1, SLC8A2, SLC9A1, SMC4,
SOAT2, SOX14, SPAST, SRRT, SSTR1, ST20, STAB2, STIL, STXBP2, SYT5, TAFAZZIN, TEDC2, TEF, TES, TEX15, TEX28, TFDP1, TIMELESS, TLX1, TLX2, TMEM50A, TMEM97, TNK2, TNP2, TOP3A,
TOP3B, TPT1, TRNAU1AP, TRPC2, TSC22D2, TUBGCP2, UCP1, UCP3, VPS26C, VPS53, WNT16, XYLB, ZFX, ZMYM4, ZNF142, ZNF208, ZNF254, ZNF335, ZNF384, ZNF391, ZNF484, ZNF549, ZNF682, ZNF79, ZSCAN32
